Gene list: GSE116299 0 V 1 FOLIC ACID MOUSE
Species: Mus musculus
Database: Enrichr library RummaGEO DrugPerturbations 2025
Study: GSE116299
Set type: genes differentially expressed after treatment with a drug or compound
Resource: https://rummageo.com/

Up-regulated or higher (9):
Cfap46 Ikzf3 Lhx9 Pck1 Tmem221 Ctsw Or51b4 Fam169a Nexmif

Down-regulated or lower (5):
Gipc2, Gipr, Slc27a6, Stkld1, Susd2
